Gene list: LJP006 PC3 24H-THZ-2-98-01-10
Species: Homo sapiens
Database: Enrichr library LINCS L1000 Chem Pert
Set type: genes differentially expressed after treatment with a drug or compound
Resource: https://clue.io/

Up-regulated or higher (47):
- AK4 (adenylate kinase 4)
- AMACR (alpha-methylacyl-CoA racemase)
- ARL4C (ARF like GTPase 4C)
- BHLHE41 (basic helix-loop-helix family member e41)
- CCND2 (cyclin D2)
- CDKN1A (cyclin dependent kinase inhibitor 1A)
- CLIC5 (CLIC family member 5)
- CXCL9 (C-X-C motif chemokine ligand 9)
- DDIT4 (DNA damage inducible transcript 4)
- DHRS7 (dehydrogenase/reductase 7)
- EFNB2 (ephrin B2)
- EGLN3 (egl-9 family hypoxia inducible factor 3)
- FADS1 (fatty acid desaturase 1)
- GAL (galanin and GMAP prepropeptide)
- GBP1 (guanylate binding protein 1)
- GDF15 (growth differentiation factor 15)
- GPATCH8 (G-patch domain containing 8)
- GUSBP11 (GUSB pseudogene 11)
- H2BC8 (H2B clustered histone 8)
- HBEGF (heparin binding EGF like growth factor)
- IGKC (immunoglobulin kappa constant)
- IGKV1-5 (immunoglobulin kappa variable 1-5)
- IGKV4-1 (immunoglobulin kappa variable 4-1)
- IGLJ3 (immunoglobulin lambda joining 3)
- IL32 (interleukin 32)
- JUN (Jun proto-oncogene, AP-1 transcription factor subunit)
- LAMC2 (laminin subunit gamma 2)
- LGALS4 (galectin 4)
- LIMCH1 (LIM and calponin homology domains 1)
- LRP4 (LDL receptor related protein 4)
- MMP12 (matrix metallopeptidase 12)
- NDRG1 (N-myc downstream regulated 1)
- NFATC3 (nuclear factor of activated T cells 3)
- PAK1 (p21 (RAC1) activated kinase 1)
- PDZK1IP1 (PDZK1 interacting protein 1)
- PFKP (phosphofructokinase, platelet)
- PGK1 (phosphoglycerate kinase 1)
- PTGS2 (prostaglandin-endoperoxide synthase 2)
- RRAGD (Ras related GTP binding D)
- SCG5 (secretogranin V)
- SEL1L3 (SEL1L family member 3)
- SERPINE2 (serpin family E member 2)
- SPAG4 (sperm associated antigen 4)
- TNFAIP2 (TNF alpha induced protein 2)
- TOX3 (TOX high mobility group box family member 3)
- VEGFA (vascular endothelial growth factor A)
- ZFP36L1 (ZFP36 like 1 zinc finger CCCH-type)

Down-regulated or lower (31):
ADAMTS1, ADIRF, ADRB2, ALDH1A1, ALDH1A3, CXCR4, EAPP, EFEMP1, EFHD1, GNG11, H4C3, HERC5, HERC6, IFIT1, JADE2, KRT13, MAGEA3, MAGEA6, OSR2, PLAC8, PROM1, PRSS23, SFRP1, SNAP25, SORL1,
STOM, TGFBR3, TMSB15A, UGCG, VAMP8, ZBTB16
